Organism: Homo sapiens
Source: Harmonizome dataset LINCS L1000 CMAP CRISPR Knockout Consensus Signatures
Set type: gene perturbation
Association: gene-gene associations by differential expression of gene A following perturbation of gene B
Measurement: gene expression by L1000 assay

Increased expression (250):
MAD2L1, KIF20A, HADHA, KRT19, CCNA2, PLK1, DLGAP5, OIP5, OLFM1, NEK2, SPC25, RPS4Y1, TSPAN13, PRIM1, ARID4A, TMT1A, C7, POLE2, HMGB3, GAS1, EEF1A2, PBK, SKP2, GINS1, ENC1,
UBR7, UBE2C, CETN2, PRC1, FGFR3, FASN, KIF14, FBXO5, GINS2, IDH2, NCAPD3, RPA3, NELL2, KIF23, PIMREG, SUMO3, CXCL12, ACAT2, BIRC5, NUSAP1, NTS, LMNB1, SUB1, PXMP2, RARRES1,
MYBL1, AKR7A2, HMMR, NPY1R, AURKA, CRIP2, CCNB2, CDC7, PRKCB, CDC20, PBX1, MEIS2, PAFAH1B1, PCSK6, SRSF1, ELOVL6, PRKD3, NUDT11, GTSE1, MCM6, ZW10, NETO2, NPM3, NPR3, ADD3,
NNMT, PSRC1, DCXR, AGR2, HMGB2, CDCA4, ITGAE, ITGB3BP, PPA2, AKAP7, RMI1, ASPM, CCNE2, FBXO21, KLHL23, SLC27A2, RLIG1, FUBP1, SLC24A3, CDKN3, KIF11, UNG, CDCA3, TRMT5, NHERF1,
NRGN, INSIG1, SNAP25, KIF15, SHCBP1, TAGLN, CDKN2C, THYN1, ICMT, ARL6IP1, IARS2, KDM5D, MYO5C, NPTX2, KIF18B, HMGB1, BRCA1, DBF4, ID1, HAT1, ANPEP, ASF1B, DEPDC1, PTK2, TFF3,
ITM2A, NUCKS1, SPA17, MRTFB, LAMP5, MDFIC, ADCY3, MACROH2A1, CPB1, DSCC1, ABHD10, NCAPH, PROM1, FTO, DCTPP1, COL6A2, TIMELESS, RANBP1, RFC3, TMEM109, TRIP13, FOXM1, NEIL3, SKIC8, LMNB2,
ENOSF1, TDP1, RBL2, MCM2, TFDP1, RPIA, SFRP1, TK1, COQ2, E2F8, CKAP2, UGT2B28, HOXC6, PARPBP, YEATS4, NUDT21, TMPO, FANCI, CEP43, ESR1, RAD51AP1, KAZN, GCHFR, ANP32A, CCNB1,
CENPX, RFC5, DHFR, RSBN1, CENPM, NR2F1, SEC23A, PARP2, SDC2, HS2ST1, GNG4, HYOU1, C1orf174, CFD, BUB1, SRSF7, TOP2A, TBC1D9, RHOBTB3, DCK, EMC9, SEPHS1, HMGN2, THAP11, DHCR24,
AMH, H1-10, IGFBP4, RBBP8, NSG2, HELLS, MCUB, NAAA, DENND2D, MB, LIG1, SLC25A15, POLE, HACD3, PPIH, STMN1, B3GNT1, ANGEL2, SLC39A6, HS3ST1, EFCAB11, RACGAP1, FADS1, SLC35E2B, GET1,
HOXA10, H2AX, AGPAT5, KIF4A, MPZL1, CKS1B, TMA16, PLSCR3, TMSB15A, CDKN1B, TNFSF13B, MTHFD1, LARS1, PTP4A2, RBBP4, MYH11, GEMIN2, YTHDF1, CAND1, SIVA1, WASF1, ECT2, NIPSNAP2, MCM10, IFT46

Decreased expression (249):
IFI27, GADD45A, SERPINB2, CDKN1A, EGR1, ATF3, H2AC6, XIC, TUBB2A, CLEC2B, IFIT1, DDIT3, HMOX1, MVP, TRIP6, PPP1R15A, IFI44L, PMAIP1, JUNB, AHNAK2, H1-2, MX1, MBNL2, CHAC1, H2BC5,
TRIM22, IFIT3, IL1RN, IFI6, HSPB1, ISG15, SAT1, GABARAPL1, AKAP12, UCHL1, DNAJB2, RRAGD, RELB, LGALS3BP, KRT14, TIPARP, GPR137B, BAMBI, ISG20, ZMAT3, CD55, TNFSF10, UPP1, TNFRSF12A, USP18,
CXCL10, BTG1, PLA1A, AOC1, SQSTM1, IFIH1, GLRX, SULT1C2, ZFP36, CTSL, GADD45B, SLC18A1, ANXA3, CRYAB, HSPB8, FOSL2, ZIC1, H2BC12, NDRG1, ALOX5AP, H2BC21, IGF2R, P4HA2, CD74, WARS1,
RIGI, EPB41L3, ADM, DUSP5, ABCA1, IRF9, HLA-B, TUBA4A, USP47, FHL2, RGS5, TUBB2B, PRAME, NFIL3, TRIB3, PIEZO2, TGFA, GNAS, SP110, HSPA6, MAP1LC3B, GPNMB, EGFL6, LY96, ECM1,
FYN, SLC3A2, MIR22HG, TNFSF4, IFI44, IFRD1, PARP12, FOSL1, BHMT2, BAZ2B, HLA-A, TUFT1, RRAGC, MX2, KLF6, CHIC2, CST7, IRF1, BTG2, JMJD6, IL1B, UBE2L6, ITGAM, CEACAM1, BIK,
VEGFA, GRN, MLLT11, GAB2, TNIP1, PAK1, LYST, RNF167, HSPA2, ITGA3, ACSL1, TNFRSF10B, SP100, KLF4, ABHD4, RSAD2, FOLR1, IFI16, OXTR, PXDC1, FOSB, TSC22D2, MET, KLK5, LAMB3,
OSBPL10, FSTL3, SAMD9, RAB38, CXCL11, IL32, BST2, C5AR1, CXCL8, ADAMTS5, SLC7A5, PRSS23, HERC6, SPP1, ATF4, IRF7, AIM2, ARHGEF2, TMEM140, DMTF1, KDM5B, BEX4, CXCL2, KANK1, ALDH8A1,
CAPN3, NCF1C, YBX3, FNDC3B, EFNA1, S100A11, CHST2, PHLDA2, NEU1, SCPEP1, MAFF, FRS2, TMEM176B, IFITM3, TNFRSF21, ARAP2, MAP4K4, HBEGF, PLAAT3, KRT6A, MCAM, CCL20, RBM47, GBP1, WDR45,
DNAJA1, EIF5B, MCL1, RAPGEF2, TICAM1, COL9A2, OAS1, MYO6, NCF2, IFI35, IRS2, CCN3, CCL4, H2BC9, CLTA, SPOCK1, PICALM, HLA-DRB1, GBP2, CYP4B1, BECN1, BASP1, CDA, LAMP3, TDO2,
IER5, ZYX, CAB39, LIF, MYH9, OASL, SIK1, FAM117A, NOX4, CADM1, BUD31, MYOF, PLAUR, ZFAND5, NPC1, OAS2, MITF, LCP1, GSDME, RTP4, AMOTL2, POLDIP2, RIT1, REXO2

Gene set: PIP4K2C
phosphatidylinositol-5-phosphate 4-kinase, type II, gamma.  (NCBI Entrez Gene Database, 79837)
Link: https://ncbi.nlm.nih.gov/gene/79837
